Organism: Homo sapiens
Source: Harmonizome dataset LINCS L1000 CMAP Signatures of Differentially Expressed Genes for Small Molecules
Set type: small molecule perturbation
Association: gene-small molecule associations by differential expression of gene following small molecule perturbation
Measurement: gene expression by L1000 assay

Increased expression (88):
IL6ST, FGG, 1060P11.3, PTX3, LPL, EPHA4, IKZF1, CPS1, TNFRSF11B, TNC, BCAT1, STXBP6, CCL8, G0S2, OXTR, HLF, GADD45B, FMO2, PLIN2, CTSB, IGFBP1, MPP1, PTN, TFAP2B, VASH2,
MXRA5, PLA2G15, ST3GAL5, LPAR1, VSIG4, C5, STC1, LRRN3, CDH6, LYVE1, KIF2C, CSPG4, PLTP, CPB1, GSDME, FABP4, RBP4, SELL, RBPMS, FZD7, FHL1, CEBPD, PYCR1, DIRAS3, PAX8,
CD36, LGR5, ABAT, UPK1B, EMP1, IGFBP5, TCFL5, KCNJ16, GPX3, HBB, TIMP4, C7, TSPYL5, AHSG, SOX9, PHACTR1, GPC3, FOLR1, CITED2, HCAR3, GSTM3, PDE4DIP, E2F2, MLF1, PLPPR4,
FGA, TNFSF4, COLEC12, TERT, APOA2, ME1, EGR2, BICC1, LOX, ADAMTS5, ETV1, HMOX1, PROS1

Decreased expression (43):
- CKLF (chemokine like factor)
- PARP2 (poly(ADP-ribose) polymerase 2)
- CFAP20 (cilia and flagella associated protein 20)
- PDGFC (platelet derived growth factor C)
- MMP11 (matrix metallopeptidase 11)
- TNIP1 (TNFAIP3 interacting protein 1)
- ATF5 (activating transcription factor 5)
- TXNDC9 (thioredoxin domain containing 9)
- NMRK1 (nicotinamide riboside kinase 1)
- FRZB (frizzled related protein)
- TRIM14 (tripartite motif containing 14)
- NPTX2 (neuronal pentraxin 2)
- FXYD3 (FXYD domain containing ion transport regulator 3)
- SCGB2A1 (secretoglobin family 2A member 1)
- AZGP1 (alpha-2-glycoprotein 1, zinc-binding)
- RGS2 (regulator of G protein signaling 2)
- SLC35F2 (solute carrier family 35 member F2)
- TLE1 (TLE family member 1, transcriptional corepressor)
- RCBTB2 (RCC1 and BTB domain containing protein 2)
- TOR1A (torsin family 1 member A)
- ANXA2 (annexin A2)
- KIF14 (kinesin family member 14)
- CAPN2 (calpain 2)
- COX5B (cytochrome c oxidase subunit 5B)
- THAP11 (THAP domain containing 11)
- ALOX5AP (arachidonate 5-lipoxygenase activating protein)
- PDHX (pyruvate dehydrogenase complex component X)
- ABHD2 (abhydrolase domain containing 2, acylglycerol lipase)
- IRS2 (insulin receptor substrate 2)
- RPA3 (replication protein A3)
- RFC2 (replication factor C subunit 2)
- AKR1B10 (aldo-keto reductase family 1 member B10)
- S100A8 (S100 calcium binding protein A8)
- PLN (phospholamban)
- SCNN1A (sodium channel epithelial 1 subunit alpha)
- HPGD (15-hydroxyprostaglandin dehydrogenase)
- SFRP4 (secreted frizzled related protein 4)
- PAPSS2 (3'-phosphoadenosine 5'-phosphosulfate synthase 2)
- PTEN (phosphatase and tensin homolog)
- HAT1 (histone acetyltransferase 1)
- ATP11B (ATPase phospholipid transporting 11B (putative))
- SDC1 (syndecan 1)
- CD24 (CD24 molecule)

Gene list: BRD-U22633929_XMD11-85H_MCF10A_24_h_1.11_um
